JW 480
Homo sapiens, Harmonizome dataset DeepCoverMOA Drug Mechanisms of Action

Link: https://pubchem.ncbi.nlm.nih.gov/compound/57330099
Set type: drug perturbation
Association: gene-small molecule associations by differential expression of gene following small molecule perturbation
Measurement: protein expression by mass spectrometry

High expression (100):
SYN2, NF1, KMT2B, ZSCAN32, MED22, TTLL4, ZNF175, COL6A2, FAM110C, MSLN, TEP1, ANKRD36C, GAS2L1, LRP10, C2CD3, IL6ST, HMBOX1, IGF1R, AARS1, PLIN2, GPN3, ZNF3, APBB1, IER2, RAC3,
CNTLN, TMCO6, FBXO41, RASAL1, TRNP1, TREX1, ERCC6L2, AMACR, TOR2A, RFXAP, OSBPL2, PBX3, KLHL2, LYSMD3, DYNLT2B, SGMS1, NOTCH3, ZHX1, EPG5, OTC, AP5B1, WSB1, GSTO2, PNPLA2, SPRED1,
ARHGEF4, DENND3, CEP290, HINFP, TNFSF9, BCLAF3, ABHD5, CRY2, ZNF746, FEM1A, FBXW2, IER3IP1, TIMM17B, STARD5, MID2, NIPA1, RCOR2, ARL6IP6, ZNF174, TMEM219, PLEKHA3, ZCCHC24, GMCL1, PRSS12, PXMP2,
SMPD1, MRPS24, AGAP2, IL17RA, ADAM19, XPA, FBXL20, ACTR3B, PUDP, SPRTN, UBL3, ZNF394, ITPRIPL1, MIF4GD, PRRX2, ABHD3, RWDD3, APOE, SUCO, C5orf34, HYCC1, FANCM, GFOD1, CBR3, ERC2

Low expression (99):
PIP, ANKRD22, IGFBP5, RGS19, ABHD17A, AKAP6, VPS37C, INO80D, CPEB2, KLHDC2, HLA-E, FAM171B, SLC39A8, MAX, TCEA2, IKBKG, TNFRSF10D, DIPK1B, SLC1A1, MANEAL, B9D1, OGG1, NUDT7, SOCS2, MT1F,
USP31, TRIM8, COA6, SYNE4, CCDC57, CNEP1R1, DENND4B, LRFN4, RCAN1, RGN, PUM2, B4GALT3, SS18L1, USP19, ZNF460, SNX24, TMEM39A, TDRKH, GOLGA7, TAF10, MIPOL1, SPHK2, M1AP, PEX7, SRSF9,
TMEM94, RGPD8, RASSF7, LAP3, FKBP14, NNT, CALU, MCOLN1, VMA22, TULP3, PTOV1, SLC38A12, MYADM, ZNF664, NDUFA3, NKAP, C12orf60, UBL4A, IFNAR1, GTF3C6, AURKAIP1, TNNC2, HMGN2, JPT2, ANKRD12,
TPM1, PARD6B, B2M, DOHH, C1orf52, ABHD13, ENO1, ZFP1, CKS1B, MT1L, KIAA1191, CEP68, GALNT14, PTRHD1, FOSL1, MCL1, DERPC, ATP5IF1, ELK3, CCDC34, GREB1, MT1E, ISY1, NTN1
